Gene list: MFN1
Species: Homo sapiens
Database: Harmonizome dataset CM4AI KOLF21J CRISPRi Gene Perturbation Atlas
Description: mitofusin 1. The protein encoded by this gene is a mediator of mitochondrial fusion. This protein and mitofusin 2 are homologs of the Drosophila protein fuzzy onion (Fzo). They are mitochondrial membrane proteins that interact with each other to facilitate mitochondrial targeting. [provided by RefSeq, Jul 2008] (NCBI Entrez Gene Database, 55669)
Set type: gene perturbation
Association: gene-gene perturbation associations by differential expression of gene A following perturbation of gene B
Measurement: gene expression by RNA-seq

Increased expression (253):
DCLK3, ANKRD31, CLC, TPH1, OTOF, SLC4A3, BTBD18, MSC, SLC30A10, PLCXD3, TGFB1I1, PCDH17, POF1B, ANPEP, PNMA6A, GRIK3, SLC47A1, TNFRSF13C, HHAT, RGPD3, SPMIP4, TMEM229B, ECE2, LINC02560, GPR183,
CIMAP1D, RERGL, SNX22, C1QTNF12, ADGRL4, FAM167A, NTRK1, IL1R1, TOR4A, PRODH2, WNT3A, SERPINA12, LIPH, CDH6, NAPSA, AGTR1, COL7A1, ZNF492, ABCC2, SLC5A2, BMP8A, TNFSF15, SLC39A5, GCKR, HAS1,
SFTPD, B3GALT4, ZNF556, TDRD9, MS4A15, OXCT2, RLN1, YY2, ARSA, SSTR3, SPDYE4, ZBTB47, PTAFR, CDKN2D, MRO, CACNA1F, CSMD3, FAM156A, MEI1, ASB14, GABRA1, DLL4, CATSPERQ, CASTOR2, STING1,
EIF2S3B, GIPC3, PLG, TNFRSF11B, KY, C3AR1, CAPN9, SCEL, GPR35, MYL11, CPLANE2, CSNK2A2IP, CIMAP2, EPCIP, DNAAF19, SYT15B, TMT1B, GREP1, IQCN, FNDC11, JHY, DEFB131B, STX11, SLC2A2, CYP2C8,
OR2AT4, TMEM236, MEOX2, COL6A6, OLAH, POLR2J2, TNFRSF18, CLDN5, RHOXF2, ACHE, IL12RB1, HAPLN2, IAPP, UGT2B4, OR7D2, PXDC1, SHC4, OR10AG1, TAS1R1, STARD6, SAMD11, SASH3, EXOC3L1, CCDC121, ACTL8,
ADH6, PRND, EBLN2, RAD51AP2, AQP3, ARR3, HSPA1L, JAKMIP1, ADAM7, HPX, AKNAD1, CD53, SNX31, CEBPA, EDA2R, ZMYND15, MAGEB17, SMYD1, BANK1, SMIM22, NPIPB15, BAIAP3, RPA4, PRKACG, TCEA3,
SLC14A1, HCK, RASGRP3, MOBP, POU4F1, GPR149, OPTC, MEIS1, PCDH20, PCSK4, ACSS1, LIF, SLC36A2, CFP, CALY, AKR7A3, IL11, KLK4, SVOP, LRRC15, CEL, CFAP61, AMN, TPPP3, SPHKAP,
INSM1, CISH, CFD, IFIH1, KMO, RNF222, PRDM12, KCNJ15, UPP2, LOXHD1, ALDH8A1, ANKRD7, ACAN, WFDC13, TGM7, CD38, ZPLD1, SPINT4, PRDM1, PRR22, ITIH6, DBX2, ETV2, PTGDR, TSACC,
SCN3A, HBEGF, CMPK2, NPY, CHRNB3, TPPP, CERCAM, MYO1H, SLC12A1, B9D2, SLC22A4, SIK1, MAP4, OR56A1, KLHL15, H2AC7, FRMD1, SLC12A6, MATN2, HILPDA, STYXL1, PPFIBP1, DNASE1, PAFAH1B1, GATAD2A,
POFUT2, HADHB, COL2A1, CASP2, PCDHGB6, FBLN5, MID1IP1, FAT1, ARFGEF3, CCDC144A, FTSJ1, NMRK2, OTUD5, NOP58, EXOC7, COQ3, MAGOHB, TMEM171, DHX33, TAF1C, LHPP, SOCS4, ADGRV1, CLTCL1, BRD3OS,
TRIO, USF2, LAMC3

Decreased expression (113):
RNF19B, ATP4A, MED30, TMPRSS2, NPIPB11, DPY19L2, RPUSD1, SLC4A5, FBXO4, GHRHR, DEPDC7, PITPNM2, TP53INP1, FGF9, ABO, PI15, TALDO1, KCND1, PAPOLB, BARX1, SPESP1, SULT1A3, CA9, ADGRB1, FAM194C,
TCF24, HSD3B7, PTGES3L, FOXB1, ZNF699, ZNF284, INSC, RASL11A, APOBEC2, EML5, SELENOH, PRXL2B, SMU1, TUBA1B, EFCAB10, INSL3, ABI3, MPHOSPH9, SAMSN1, GRAMD2A, WNT3, GALNTL6, DRC3, MAOB, MAP3K4,
DNAJC12, CDHR2, TUBA8, FAM219A, SUOX, ALX3, ST6GALNAC4, HNRNPK, TMEM170B, ATL2, APCDD1, TFRC, CENPU, SLCO4A1, CSNK1G3, DECR2, RPS3, ITGA5, SLC2A14, WNK3, CDT1, TYW1B, P2RX5, SLC1A2, SUPT3H,
SNRNP35, LDB1, ZNF335, ARHGAP10, MRPS31, STK33, PPID, CXXC5, CASKIN2, SLC9D1, RAB9A, ECSIT, PTN, TLCD5, CFAP92, MGAT5, CKS1B, RANBP1, IL13RA1, ABCB6, DDIAS, ATP5PD, BTF3L4, RPL30, TEAD2,
PCNP, MRPL18, COL1A1, DSC2, FUZ, FSIP2, DNAL1, RFESD, RBM15B, HMGB2, RAB4A, RTL4, COX8A
